Organism: Homo sapiens
Source: Enrichr library LINCS L1000 Chem Pert Consensus Sigs
Set type: genes differentially expressed after treatment with a drug or compound
Resource: https://maayanlab.cloud/sigcom-lincs/#/Download

Up-regulated or higher (246):
ACOT9, ACTN1, ACTN4, ADAM19, AGO2, ALCAM, ANXA1, ANXA2, ANXA3, APOBEC3B, ARHGDIA, ASPM, ATP1B3, AURKA, AXIN1, AXL, BAG3, BICD2, BMP2, BPI, CAB39, CALML5, CAMP, CAP1, CAPN2,
CASP10, CAST, CAV1, CAV2, CAVIN1, CBFB, CCN1, CCN2, CCNA2, CCNB1, CCNB2, CCND1, CCND3, CD9, CDA, CDC20, CDC42, CDC42BPB, CDC42SE1, CDCA3, CDR2L, CEACAM8, CENPF, CEP55, CHST3,
CKB, CLDN3, CLIC1, CLIC4, CLIP2, CLTB, CNN2, COL6A2, CORO1C, CRYAB, CSRP1, CST7, CTSG, DEFA4, DENND5A, DEPDC1, DIAPH1, DKK1, DNAJB2, DNAJB6, DOCK10, DUSP3, DUSP7, EFHD2, EHD1,
EMP3, EPHA2, F2RL1, F3, FCN1, FERMT2, FLNA, FNBP1, FOSL1, FSCN1, FSTL3, GAL, GAS2L1, GATAD2A, GLIPR1, GLS, GNB2, GPRC5A, GSPT1, HACD1, HAS2, HBEGF, HGS, HMOX1, HSP90AA1,
HSPA1A, HSPA8, HSPH1, ILK, IRAK1, ITGA5, ITGA6, ITGB6, JMJD6, JPT1, KEAP1, KIF14, KIF20A, KIF5B, KLF6, KLK10, KLK11, KLK7, KPNA2, KPNA3, KPNA4, KRT14, KRT16, KRT17, KRT5,
KRT81, LAMC2, LARP1, LCN2, LIMS1, LMNA, LRRC59, LSS, MAFG, MAMLD1, MAP4K4, MAP4K5, MAP7D1, MEX3D, MGAT4B, MICAL2, MICALL1, MINK1, MKI67, MMP9, MSLN, MSN, MT1E, MT1F, MT1G,
MT1H, MT1HL1, MT2A, MXRA7, MYBL1, MYH9, NCS1, NTAN1, PALLD, PBK, PDGFC, PDLIM2, PDLIM4, PDLIM7, PEA15, PF4, PFKFB3, PFKP, PHLDA1, PI3, PIK3CD, PIP, PKM, PLAUR, PLEC,
PLK1, PODXL, PPBP, PPP1R13L, PPP1R14B, PPP2CB, PPP3CA, PRG2, PRKAR2A, PRKCA, PSMA7, PTPN12, PTTG1IP, PTX3, PXDN, RALA, RBMS1, REEP5, RFTN1, RGS4, RHOC, RHOF, RIPOR1, RTN4, S100A10,
S100A12, S100A2, S100A7, SAMD4A, SERPINE1, SFN, SH3BGRL3, SLC39A8, SLPI, SMTN, SMURF2, SORBS3, SPHK1, STK10, TARP, TCL1A, TGFB1, TGFB1I1, THBS1, TM4SF1, TMBIM1, TNFRSF12A, TNNT1, TPD52L2, TPM1,
TPM4, TRIM29, TRIP10, TUBA4A, TUBB2A, TUBB3, TUBB4B, TUBB6, TXNRD1, UBE2S, VASP, VCL, VPS37B, WDR1, WNT5B, WSB2, WWC2, YWHAH, YWHAQ, ZNF185, ZYX

Down-regulated or lower (246):
KMO, GATM, ALDH1A1, CHEK2, SLC37A4, CLDN10, AKR1B10, PHKA2, MGP, CCNB1IP1, FXYD3, CXCL14, LZTFL1, GOLGA8A, DCN, DUT, CAMK2N1, IFIT1, TSC22D1, THBS2, LRRC17, TMEM176B, HNRNPA1, SNAPC5, HEY1,
AHCY, FGG, BTBD3, EIF1AY, TP53, CYP2E1, STAT1, CPD, ST18, FBLN1, ANKRA2, TIPARP, C3, PFDN5, AGT, AKR7A2, WDR91, MFAP4, RAD9A, EPS8, DBI, COL15A1, ORAI3, PRAME, TMEM176A,
APOC2, PTPN6, ITM2A, TPD52L1, MAOA, BEX4, RPS4Y1, APOC1, CIRBP, COG4, TNFRSF11B, RNF128, CRBN, TKTL1, DEPP1, AKR1A1, LACTB2, NEU1, KANSL2, PLTP, HLA-C, BHLHE41, DACH1, GSTA4, CP,
GSTT1, CFH, MXRA5, DNAJB9, DDOST, DDB2, CYP1B1, ERBB3, GDF15, ACKR3, C1QTNF3, HILPDA, TFF3, PSMB8, PLXDC1, CA12, BHMT2, HSD17B8, TMEM231, CDH6, PTGIS, KCNE4, PCK2, MYLIP, GCLC,
NUPR1, MAGEH1, BHLHE40, PLAAT4, ATP6V0E2, SELENBP1, ENPEP, SALL2, TMEM168, RAMP1, SPG11, ECHDC2, KDM5D, C1R, HES1, DEPTOR, ZNF451, CHN2, SHMT2, NME5, OSR2, PLPP3, ALDH3A2, TRIB3, MCF2L,
KCNJ15, B4GAT1, TMEM135, INSIG1, PCMTD2, UCP2, PPFIBP2, PLA1A, IFI44L, TRIM22, CADM1, GNPDA1, NRIP1, PLCB1, CYB5A, FLT1, SERPINF1, PPIE, PLEKHA5, NFS1, KCNJ2, PLPP1, MTRR, CPE, CHCHD7,
ASAH1, TTC39A, CD200, PCNA, GC, C1S, REG1A, ANXA4, HSD11B1, IRF9, IGFBP5, IDH1, PFKM, HLA-F, SETDB1, BET1, AKR1C2, ZMAT3, PIGT, SPON2, CRYL1, GPX2, AKR1C3, VAMP4, AUH,
AMACR, ACAD8, CFB, SPARCL1, PPP1R3C, EAPP, DDIT4, CDK5RAP3, TSC22D3, SPINK1, HNMT, RNF139, CFI, FGB, PDE10A, GALNT12, COL3A1, PIK3R3, CYBA, ERLIN2, AP3M2, FAM117A, CASP2, SESN1, NIPSNAP1,
LETMD1, DNALI1, PSMB9, GLUL, ZSCAN18, SPRY1, KCNJ16, POLR2G, FBXO3, MAF, A2M, IFITM1, LBP, GADD45B, MIPEP, IFI6, CLEC2B, LGR5, DDIT3, DKK2, FUCA1, SLC16A4, MOXD1, GPNMB, TESC,
SUOX, BBS1, PDGFRL, PSAT1, HLA-B, SOD2, LRIG1, LUM, TXNDC9, FRY, SELENOP, TNFAIP8, ERGIC3, ASRGL1, HOXA5, SCD, TOMM70, CHAC1, RIDA, AKR1C1, PTP4A3

Set: LY-2183240
